Organism: Homo sapiens
Source: Enrichr library L1000 Kinase and GPCR Perturbations
Set type: genes differentially expressed after knockdown, knockout, mutation or overexpression of the named gene
Resource: https://clue.io/

Up-regulated or higher (300):
AAK1, ABCD2, ACRV1, ACTG1, ADAM15, ADAM3A, AFDN, AGFG2, AGRN, AGRP, AKAP13, AKT2, ALX4, AMELY, ANKRD40CL, APOBEC1, ARK2N, ASIC3, ATAT1, ATOH1, AVPR1A, B3GALT5, BAIAP2, BAIAP2L2, BLCAP,
BRF1, BTN2A3P, BTNL3, BTRC, C22orf31, C8orf44, CACNA1E, CACNA1I, CADM3, CANT1, CAPN10, CBLB, CCDC40, CCDC57, CDKL5, CDX4, CEP152, CEP250, CEP290, CFTR, CHRNE, CHRNG, CHST5, CLTB, CNGB3,
CNOT4, CNTN2, CNTNAP1, COL13A1, CROCCP3, CRYBG2, CSNK1E, CTIF, CTNNA3, CTRC, CYP2A7P1, CYTH1, CYTH3, DCAF4, DCHS2, DELEC1, DGKQ, DISC1, DLGAP2, DLGAP4, DLX6, DNAH2, DNAH9, DOCK9, DPF3,
DPP6, DPYSL4, EEA1, EHMT1, EMC3, ERC2-IT1, ERICH1, ETV3, FBXL18, FBXW4P1, FLJ13224, FN3K, FOXE3, FUT2, FUT6, GABRB2, GABRQ, GAPDH, GDNF, GGA3, GLRA2, GNAT2, GNRH2, GOLGA6A, GPR35,
GPR50, GRAP, GRIP1, GRN, GTF2A1, HES2, HKDC1, HNF4G, HTR3B, HTR7P1, IBA57, IER3, IFNA10, IFNA6, IGHG1, IL18BP, IL33R, IRF2BP1, ITGB4, ITPK1, JAK3, JMJD6, JPH2, KCNA2, KCNA4,
KCNC3, KCNJ14, KCNJ9, KHDRBS1, KLHL35, KLK15, KRT19P2, KRT33A, KRT36, KRT84, KRTAP1-3, LENEP, LETM1, LIMK1, LINC01565, LOC100130331, LOC100130741, LOC157562, LOC157627, LOC399491, LOC440792, LRCH1, LRRC1, LRRC3, LSS,
MAGI1, MAP3K9, MAPK8, MCF2L-AS1, MCM3AP, MEAK7, MED25, MED31, MELTF, MINK1, MKRN3, MKRN7P, MPP3, MRPS18C, MUSK, MVK, MYH14, MYO15A, N4BP3, NCLN, NECTIN1, NEUROD2, NPC1L1, NPEPPS, NPFFR1,
NR6A1, NSD3, NTN1, NTRK3, OCM2, OR10C1, OR12D2, OR2H1, OR2H2, OR5I1, OR7C1, OSBPL7, OTUB2, OTUD7B, P2RX6, PAX7, PCDHB1, PCDHB11, PCNX2, PDE11A, PDE4C, PEX5, PFKFB2, PGLYRP4, PHAF1,
PHLDB1, PIDD1, PITX3, PKD2L2, PLAC4, PLEKHM1, POLR2J4, POU4F3, PPARD, PPIA, PPP4R2, PSG2, PSG3, PSG9, PSMD2, PSORS1C1, PTPN21, PVR, RAD52, RAPSN, RASSF7, RASSF8, RBBP9, RBM26, RBM5,
RBM6, RCVRN, RECQL5, REEP2, RGS6, RHPN1-AS1, RLBP1, RNF39, RPL24, RPS20, RPS28, RPS5, RRH, RS1, RXFP3, SCN10A, SCNN1G, SEMA4G, SFSWAP, SIPA1L3, SLC12A4, SLC25A30, SLC41A3, SLC4A5, SLC5A7,
SLC6A2, SLC6A20, SLC8B1, SMAD9, SMG6, SNAPC3, SNTB2, SNTG2, SPATA6L, SPICE1, SPPL2B, SPRR2C, SPTBN1, SRRM1, SRY, SSUH2, SYT12, TCF20, TEX13B, THRB, TIAM1, TRIM31, TRMO, TRPC7, TSNAXIP1,
TSPY1, TTC22, TTLL3, TUBA1B, U2AF2, USP4, VPS53, VWA7, WDR33, WNT6, ZBED4, ZBTB44, ZBTB7A, ZC3H7B, ZHX3, ZNF235, ZNF3, ZNF355P, ZNF460, ZNF471, ZNF692, ZNF771, ZNF8, ZNF814, ZP2

Down-regulated or lower (300):
DIAPH3, FGD1, IFNA8, NUP160, NYX, PPIAL4A, PIK3R5, NFE2L2, LOC646934, MAPRE3, PTPN9, CT62, SHCBP1L, MTFR1, TRMT44, IRAK3, KATNB1, DDX28, NPVF, HNRNPC, RARB, SPACA1, RPS3, GCNT4, POLR2C,
OR3A1, PBOV1, TUBB7P, HEXA-AS1, ANKMY1, RPL27, SPATA31F2P, PRPS1L1, MLNR, VAV1, LOC100505960, ST8SIA5, MTHFS, PARP11, RBFA, ERCC8, CMKLR1, STARD8, RPL7A, KLHDC2, SNRPC, THNSL1, OR7E19P, DHFR, SMO,
CCDC198, GPR75, CDK3, P2RX7, ZNF574, RAD51B, H2AC15, ARHGAP28, FASLG, ZNHIT2, EXOC6B, PCDH11X, H3C7, RPS10, CCL16, MGC2889, FKRP, RFC1, SAA3P, SIRT1, F11, POU6F1, METTL4, ORC3, ZNF174,
MAGEC3, FLT1, NIN, RARS2, NF1, KCNH6, LOC100507164, ADRA2B, CDY1, KCNC4, ZNF157, KCNJ3, HS3ST3B1, LRIG2, PYHIN1, ADAM18, CLSPN, EEF1B2, KIF25-AS1, ELL, GMEB2, TRAPPC2, H2AC16, PIK3R4, CYSLTR1,
LOC100131298, GNAT3, CCDC33, ARRB2, TUBA8, PFDN1, OAZ3, DSCC1, CCL7, MAML3, IFNA21, EFCAB6, PCYT1B, GYS2, RPL5, OR1E1, PLAAT1, PCNA, CEP41, VDAC1, ADAMTS20, RPL3, BRD7P3, PLAAT2, MORC1,
RPL19, CABP2, HESX1, MSH4, RPL7, LINC00652, CUL3, ZNF76, H4C13, RGSL1, ZNF407, NDUFAF5, PKDREJ, RPL41, RPS24, ZNF221, HRK, ABCC9, CNTNAP3B, KSR1, ZNF280B, ZNF586, BRDT, PPIE, TIGD6,
AARSD1, CHRNB3, TRPM1, PAX3, DUS4L, IQSEC3, SCGB1D1, YME1L1, THOC5, KERA, CIB2, USP49, CRYGB, H1-5, EDA, USH2A, KDM4D, ZNF287, CPLX2, ARSB, ADRB3, VPS50, ZNF550, FGF12, KCNC2,
NFYC, HUNK, HCG4B, FRMPD4, CYRIB, FCGR1A, CINP, MYO7B, SUMO1, CHRNA6, MR1, PPEF2, ATF7IP, AP4S1, C19orf73, IFNA1, CBX8, SUZ12, CHAF1A, PRODH2, FBXO4, SF3A1, LOC79999, ELAC1, RADX,
ALKBH4, SENP2, HNRNPA3P1, RAD17, LOC1720, LOC100130354, PDE6C, GUCA1B, TRIM48, PTTG2, FZD5, RPS16, SLC2A4, SPX, RPS4X, TIMM8A, CBFA2T2, ATP1B4, STRN4, ADCY10, FAM13C, STUB1, MTNAP1, IFNW1, ZMAT5,
DSTYK, FAM182B, CLEC4E, NLRP3, NECAB2, OR2J2, EFCAB11, OR7E24, ING1, MASP1, MC3R, POM121L2, KIF24, ABI2, LOC100507284, BRCA1, TEX41, SLC25A21, PRKD1, AZGP1P1, SNPH, EPHA5, AKIRIN2-AS1, PRKAA2, MRPS16,
KIR2DL3, ZNF839, RPS19, CERNA1, KLKB1, COL19A1, TIMELESS, INVS, RAN, KCNA10, RPL30, LPAL2, DNAJC28, RIC3, NENF, SPAG11A, EPM2A, DHPS, HAO2, FAM224A, LOC100287590, RPS18, H2BC17, NUP54, MSH6,
DOP1B, PRY, MED8, EEF1A1, DBF4B, EEF1G, REM1, THAP9, DMC1, HAT1, WASHC5, OR11A1, GFM1, COX6C, FER1L4, IGH, TCP11L1, PRDM13, UBE2D2, H2BC13, FGF23, PART1, ANO2, CYP2A13, IQSEC2

Gene set: IRAK1 knockdown 96h PC3
